Lidocaine (hydrochloride)_LoVo
Homo sapiens, Harmonizome dataset Tahoe Therapeutics Tahoe 100M Perturbation Atlas

Lidocaine (hydrochloride) perturbation in LoVo cell line (Tahoe Therapeutics)

Set type: drug perturbation
Association: gene-drug perturbation associations by differential expression of gene following drug perturbation
Measurement: gene expression by RNA-seq

Increased expression (100):
LOC112694756, DSPP, RPL3, MYO1E, ITGA2, TPT1, ITPRID2, HSP90B1, FAT1, HSP90AB1, PTPRR, AKAP13, GPRC5A, PABPC1, LMO7, LDHA, HSP90AA1, MYH9, TNFRSF21, HSPA8, PTGES3, CTNNA1, KCNK1, FRMD5, ABHD17C,
PDIA3, WWOX, EIF4A2, EGFR, FHIT, SLC12A2, PELI1, PDE4D, KRT18, HSPA5, DOCK5, SPTBN1, SERINC5, LPP, PPFIBP1, KLF5, MYO5B, LRBA, ACTR2, UBE2H, DST, RPLP0, ZSWIM6, FOXO1, PKM,
SLC38A2, PDZD8, RPS18, ERO1A, HSPD1, PLEC, EEF2, RHOA, SLTM, EIF2AK2, RIMKLB, UBC, PRELID2, EZR, CLIC5, USP34, RPL4, CD55, CUX1, KTN1, IMMP2L, DYNC1H1, SERPINB1, NFAT5, MACF1,
LGALS12, KRT8, HSPA9, ASPH, RPS6KA5, ITGA6, APP, PITPNC1, PTK2, FER, HIVEP2, FLNB, MUC13, ARRDC3, PTBP3, PLEKHG1, JMJD1C, MPRIP, AREG, SSR1, PDIA6, RACK1, ADAR, EXT1, TNFAIP8

Decreased expression (100):
- TMSB10 (thymosin beta 10)
- RPLP1 (ribosomal protein lateral stalk subunit P1)
- SLC7A11 (solute carrier family 7 member 11)
- RPS19 (ribosomal protein S19)
- RPL35A (ribosomal protein L35a)
- RPLP2 (ribosomal protein lateral stalk subunit P2)
- THSD4 (thrombospondin type 1 domain containing 4)
- RPS14 (ribosomal protein S14)
- PTMA (prothymosin alpha)
- GMDS (GDP-mannose 4,6-dehydratase)
- RPL34 (ribosomal protein L34)
- ZC3HAV1 (zinc finger CCCH-type containing, antiviral 1)
- RPL36 (ribosomal protein L36)
- RPS21 (ribosomal protein S21)
- RIGI (RNA sensor RIG-I)
- MT2A (metallothionein 2A)
- TAF1D (TATA-box binding protein associated factor, RNA polymerase I subunit D)
- MON2 (MON2 regulator of endosome-to-Golgi trafficking)
- RPS13 (ribosomal protein S13)
- RPL26 (ribosomal protein L26)
- MX2 (MX dynamin like GTPase 2)
- HMGA1 (high mobility group AT-hook 1)
- RPS29 (ribosomal protein S29)
- RRBP1 (ribosome binding protein 1)
- S100P (S100 calcium binding protein P)
- RPL11 (ribosomal protein L11)
- RPS23 (ribosomal protein S23)
- RPS2 (ribosomal protein S2)
- ASNS (asparagine synthetase (glutamine-hydrolyzing))
- MYOF (myoferlin)
- GDF15 (growth differentiation factor 15)
- S100A14 (S100 calcium binding protein A14)
- HNRNPC (heterogeneous nuclear ribonucleoprotein C)
- RPL28 (ribosomal protein L28)
- MATR3 (matrin 3)
- HNRNPA2B1 (heterogeneous nuclear ribonucleoprotein A2/B1)
- RPL23 (ribosomal protein L23)
- ZCCHC7 (zinc finger CCHC-type containing 7)
- CLDN4 (claudin 4)
- SLCO1B3-SLCO1B7 (SLCO1B3-SLCO1B7 readthrough)
- RPL31 (ribosomal protein L31)
- RPS6 (ribosomal protein S6)
- HNRNPH1 (heterogeneous nuclear ribonucleoprotein H1)
- NSUN6 (NOP2/Sun RNA methyltransferase 6)
- SCD (stearoyl-CoA desaturase)
- RPL32 (ribosomal protein L32)
- PCDHB16 (protocadherin beta 16)
- ARIH1 (ariadne RBR E3 ubiquitin protein ligase 1)
- LARP1B (La ribonucleoprotein 1B)
- EGR1 (early growth response 1)
- ANKRD11 (ankyrin repeat domain 11)
- NCOA7 (nuclear receptor coactivator 7)
- SEPTIN7 (septin 7)
- TBCA (tubulin folding cofactor A)
- RFX3 (regulatory factor X3)
- RPS15 (ribosomal protein S15)
- ARL6IP1 (ARL6 interacting reticulophagy regulator 1)
- NOS1AP (nitric oxide synthase 1 adaptor protein)
- ATF4 (activating transcription factor 4)
- GAPDH (glyceraldehyde-3-phosphate dehydrogenase)
- CCDC138 (coiled-coil domain containing 138)
- WARS1 (tryptophanyl-tRNA synthetase 1)
- MKI67 (marker of proliferation Ki-67)
- S100A9 (S100 calcium binding protein A9)
- RPL27 (ribosomal protein L27)
- CENPF (centromere protein F)
- FTH1 (ferritin heavy chain 1)
- CLINT1 (clathrin interactor 1)
- IRF1 (interferon regulatory factor 1)
- NPM1 (nucleophosmin 1)
- NAP1L1 (nucleosome assembly protein 1 like 1)
- ZNF638 (zinc finger protein 638)
- GPX2 (glutathione peroxidase 2)
- ASCC3 (activating signal cointegrator 1 complex subunit 3)
- RPS3 (ribosomal protein S3)
- RPL13A (ribosomal protein L13a)
- DMGDH (dimethylglycine dehydrogenase)
- RIN2 (Ras and Rab interactor 2)
- RPL5 (ribosomal protein L5)
- DGKD (diacylglycerol kinase delta)
- ANP32B (acidic nuclear phosphoprotein 32 family member B)
- CNOT2 (CCR4-NOT transcription complex subunit 2)
- NR4A1 (nuclear receptor subfamily 4 group A member 1)
- COX5A (cytochrome c oxidase subunit 5A)
- MORF4L2 (mortality factor 4 like 2)
- UGDH (UDP-glucose 6-dehydrogenase)
- PLCB4 (phospholipase C beta 4)
- EP400 (E1A binding protein p400)
- CBX3 (chromobox 3)
- EIF2S2 (eukaryotic translation initiation factor 2 subunit beta)
- BTBD9 (BTB domain containing 9)
- SLCO1B3 (solute carrier organic anion transporter family member 1B3)
- PLAC8 (placenta associated 8)
- SPDYA (speedy/RINGO cell cycle regulator family member A)
- POTEF (POTE ankyrin domain family member F)
- S100A6 (S100 calcium binding protein A6)
- SEC61G (SEC61 translocon subunit gamma)
- TMEM41B (transmembrane protein 41B)
- JMY (junction mediating and regulatory protein, p53 cofactor)
- GARS1 (glycyl-tRNA synthetase 1)
